# NRL_Deficiency_GDS1693_239_mouse_Photoreceptors cells of retinas at 4 weeks

Organism: Mus musculus (genes given as human orthologs)
Source: Harmonizome dataset GEO Signatures of Differentially Expressed Genes for Gene Perturbations
Set type: gene perturbation
Association: gene-gene associations by differential expression of gene A following perturbation of gene B
Measurement: gene expression by microarray

Increased expression (258):
ADRB1, MGRN1, RGL3, MANEA, TIFA, BAIAP2, COMMD5, CCND2, DRC12, CYP2C8, GPAT3, RHOQ, DNAJA3, SS18L2, ELAPOR2, MOXD1, LRRC72, ZZZ3, ARR3, RTL8C, OTOP3, RTKN2, CELF3, GPD2, MEI1,
SLC35G1, ADH4, FNTA, FABP7, GNGT2, SFMBT2, BCAP29, PRTG, SLC38A12, VAMP4, ITPKC, PLA2G4D, VPS8, PAG1, RIIAD1, GBP7, ANTXR2, H2BC11, VTI1A, ISY1-RAB43, KCNE2, CACNA1H, NRCAM, HM13, B2M,
CLIC4, UBXN10, PUS10, EXOC3L2, CLCA1, SLC4A1, ZDBF2, OLFM1, SLC49A4, OPN1SW, CPLX3, WSCD2, PRMT8, ARL2, CLTB, GALNT13, FBLN1, EBF1, TBC1D4, ADPRS, ENTHD1, LAX1, CROT, TTR, DUSP16,
IFT43, PALS2, MTX2, HSPB6, CASP7, SUFU, CALN1, MPPE1, DQX1, ARHGDIB, XCR1, METTL17, BBOX1, UBE2E1, CCKBR, NOTCH2, IGFBP2, GLO1, DCLRE1A, MAP6, GZMM, CTSS, TUFT1, HSPA5, SPHKAP,
ERICH6, CNGB3, NRDC, PRDM1, CD80, EGR1, SHROOM2, PNP, ASCL2, ABCD4, NT5M, BCAS3, RTN4RL1, KPTN, ELOVL5, EDC3, STRIP2, IGSF3, YPEL4, CRHR2, MORC4, SLC39A13, FMNL2, MOGAT1, FAM3A,
TMPRSS5, CKB, PKIA, NCKIPSD, SLC75A1, DUSP6, GDNF, FERMT3, GIMAP4, HSPB7, ACSL3, GEM, ABCB4, SAMD14, TUBB2B, IL18, KCNMB2, SVIP, PLPP5, ANXA13, HAGH, ST3GAL3, TFCP2L1, PDE6H, TMEM79,
HSPH1, AKAP4, TSPAN18, TRIM40, CRYBG3, AMPD2, CRP, TRHDE, TRIM68, CLU, ELOVL2, STK32A, NRIP1, GNAT2, CABP5, HOPX, PCDH15, CDK17, SCRN1, CCDC136, SCG3, POU2AF1, FHL5, FKBP9, EHD4,
NEGR1, RNASE10, MAPK15, SEC14L5, ALCAM, CCL4, CAMK2B, IFI44L, GPR18, SHISAL1, SIX6, SLC26A3, TCTA, CADM3, ACBD6, NEIL1, UCP3, DERL1, CPNE8, SMPDL3A, NAV2, EXPH5, GDPD3, PIGP, HIGD2A,
MYT1, KLF10, PAQR3, PRICKLE2, SOX18, CSF1, KLHL4, HARBI1, FOXRED2, ERMAP, LGR6, TEX26, BACH2, YPEL1, TAFA3, ZAR1, SLC4A9, SLC71A1, CHGB, PDE6C, GPR183, EN2, SLC25A30, NSUN5, ANXA10,
HDAC11, SLC7A13, CATSPERZ, OPN1LW, PLEC, WWC1, ZDHHC14, WDR86, GNB3, SLC2A1, COL4A5, EPHA10, RERG, IL6R, CNOT8, PYGM, WIPI1, APLP1, CYP2C18, RALGAPA1, SLC17A7, FXYD4, USP46, COQ4, SUSD5,
MIPEP, SSTR3, ZBTB43, SPINK5, TMEM38A, ZNF275, SOCS3, ASPNAT

Decreased expression (223):
A4GNT, ABCA13, ABHD14A, ABHD16A, ACSM2A, AFAP1L2, AGMAT, ALK, AP2A2, AQP1, ARFGEF3, ARG2, ARID2, ARID3A, ARL13B, ARX, ATP11B, B4GALT1, B4GALT2, BCKDK, BST1, CACNA2D3, CADPS, CAMK1D, CARD10,
CARMIL1, CARTPT, CCDC126, CCDC70, CCN4, CD86, CDAN1, CDR2, CEP164, CHAD, CIB1, CILP2, CLEC6A, CNGA1, COL24A1, CRYGD, CSRP1, CYB5R1, DBX1, DEDD2, DHRS3, DLEU7, DMBT1, DNA2, DNAAF5,
DNAJC22, DOK2, DRC5, DVL2, EBI3, EIF2D, EML3, EML6, EPAS1, ESR1, ESRRB, FAIM, FAM184A, FBN1, FGF6, FGF8, FHIP1A, FRMPD2, FZR1, G6PC1, GABRR2, GADD45A, GALNT7, GDF15, GLB1L2,
GLB1L3, GNAT1, GNB1, GPKOW, GPSM2, GRIA2, GRIN2B, GRTP1, GTPBP8, GTSF1L, GUCA1B, HAUS1, HEATR5A, HERC3, HIGD1B, IBSP, IL13RA1, IL4R, INSL5, INTS6, ITGB7, KCNQ2, KIF5A, LHFPL6, LIF,
LILRB3, LPIN3, LRP4, LRRC2, LTBP3, LYN, LYSMD4, LYZL6, MAD1L1, MAP3K9, MBNL1, MEF2C, MEX3B, MFSD6L, MLF1, MMD, MPLKIP, MROH2A, MUC13, NADK2, NDRG1, NDRG3, NDST1, NFASC, NFE2,
NIPSNAP2, NKX3-1, NPAS1, NR2E3, NRDE2, NRL, NRP2, NSG2, NT5C3A, NUPR1, NXPH3, OLFM3, OPTN, PAK5, PARL, PC, PCDHA12, PDE6A, PDE6B, PDIA5, PDP1, PDZD9, PEX5L, PIM1, PIWIL2,
PKN1, PLEKHA2, PLLP, PLOD1, PLXDC1, POLG2, POU2F1, PPARGC1B, PPIL2, PPIL6, PPP3CC, PTPN20, RABGEF1, RAPH1, RBM20, RDH12, REEP6, RHO, RIC8B, RMND5A, RNASE1, RNF207, SAMD11, SAMD7, SELENOV,
SEPTIN8, SF3A1, SFTPB, SH2D1A, SHISA2, SIK2, SLC16A6, SLC22A25, SLC24A1, SLC8A2, SLCO2B1, SLCO4A1, SMOC2, SNRNP35, SPATA1, SPRR3, ST3GAL4, ST8SIA1, STX19, SYNE3, SYNPR, TGFB3, THOC5, TICRR, TJP2,
TMEM35A, TMEM72, TMEM81, TNFAIP3, TOM1L1, TRANK1, TRIM45, TRPM8, TTI2, TXNL1, UBFD1, UGT2B7, USP6NL, VSTM2A, WBP2NL, YIPF1, ZBTB37, ZC3HC1, ZCCHC3, ZFYVE28, ZNF43, ZNF574, ZNF746

Study: GDS1693
Link: http://www.ncbi.nlm.nih.gov/geo/query/acc.cgi?acc=GDS1693
